# CRCGN017_MCF10A.WT.HP_24H:K17

Organism: Homo sapiens
Source: Harmonizome dataset Carcinogenome Chemical Perturbation Carcinogenicity Signatures
Set type: small molecule perturbation
Association: gene-small molecule perturbation associations by differential expression of gene following small molecule perturbation
Measurement: gene expression by L1000 assay

2-aminoanthracene 33.77 um perturbation at 24 h in MCF10A.WT.HP (Carcinogenome)

Increased expression (20):
CISD1, ABCC5, CIAO3, CNPY3, SNAP25, TBX2, ACAA1, WIF1, TPD52L2, EIF2B5, AP1B1, STMN2, NEFM, NARS1, MOK, WDR7, PYCR1, SYF2, MINDY1, NSG2

Decreased expression (33):
- ISOC1 (isochorismatase domain containing 1)
- TM9SF3 (transmembrane 9 superfamily member 3)
- SCYL3 (SCY1 like pseudokinase 3)
- UBE3C (ubiquitin protein ligase E3C)
- HMG20B (high mobility group 20B)
- PSME1 (proteasome activator subunit 1)
- DNAJA3 (DnaJ heat shock protein family (Hsp40) member A3)
- EIF5 (eukaryotic translation initiation factor 5)
- SLC7A5 (solute carrier family 7 member 5)
- HS2ST1 (heparan sulfate 2-O-sulfotransferase 1)
- VDAC1 (voltage dependent anion channel 1)
- BPHL (biphenyl hydrolase like)
- FEM1C (fem-1 homolog C)
- KRT14 (keratin 14)
- MSN (moesin)
- ETS1 (ETS proto-oncogene 1, transcription factor)
- PLA2G12A (phospholipase A2 group XIIA)
- PRKAR2B (protein kinase cAMP-dependent type II regulatory subunit beta)
- MYO1D (myosin ID)
- GAGE8 (G antigen 8)
- SUCO (SUN domain containing ossification factor)
- POGK (pogo transposable element derived with KRAB domain)
- GSTT1 (glutathione S-transferase theta 1)
- BRAF (B-Raf proto-oncogene, serine/threonine kinase)
- BCL10 (BCL10 immune signaling adaptor)
- MT2A (metallothionein 2A)
- ANKRD27 (ankyrin repeat domain 27)
- AFF4 (ALF transcription elongation factor 4)
- CDYL (chromodomain Y like)
- RSF1 (remodeling and spacing factor 1)
- FAM193A (family with sequence similarity 193 member A)
- USP36 (ubiquitin specific peptidase 36)
- ZNF529 (zinc finger protein 529)
